Organism: Homo sapiens
Source: Enrichr library LINCS L1000 Chem Pert
Set type: genes differentially expressed after treatment with a drug or compound
Resource: https://clue.io/

Up-regulated or higher (60):
- ABAT (4-aminobutyrate aminotransferase)
- ABCA5 (ATP binding cassette subfamily A member 5)
- ABCA6 (ATP binding cassette subfamily A member 6)
- ADAMTS7 (ADAM metallopeptidase with thrombospondin type 1 motif 7)
- APMAP (adipocyte plasma membrane associated protein)
- APOOL (apolipoprotein O like)
- ARL2BP (ARF like GTPase 2 binding protein)
- ATF5 (activating transcription factor 5)
- ATP5F1D (ATP synthase F1 subunit delta)
- ATP6V1C1 (ATPase H+ transporting V1 subunit C1)
- BIRC5 (baculoviral IAP repeat containing 5)
- BPHL (biphenyl hydrolase like)
- CAPN10 (calpain 10)
- CCDC40 (coiled-coil domain 40 molecular ruler complex subunit)
- CDC14B (cell division cycle 14B)
- CDC42 (cell division cycle 42)
- CDK16 (cyclin dependent kinase 16)
- CDK5R1 (cyclin dependent kinase 5 regulatory subunit 1)
- CHRNG (cholinergic receptor nicotinic gamma subunit)
- CLDN18 (claudin 18)
- CNOT7 (CCR4-NOT transcription complex subunit 7)
- COLQ (collagen like tail subunit of asymmetric acetylcholinesterase)
- COMMD4 (COMM domain containing 4)
- CRK (CRK proto-oncogene, adaptor protein)
- CXCR5 (C-X-C motif chemokine receptor 5)
- DOP1A (DOP1 leucine zipper like protein A)
- DPT (dermatopontin)
- DUSP22 (dual specificity phosphatase 22)
- EYA2 (EYA transcriptional coactivator and phosphatase 2)
- GJD2 (gap junction protein delta 2)
- HBS1L (HBS1 like translational GTPase)
- IMPDH1 (inosine monophosphate dehydrogenase 1)
- ITGA7 (integrin subunit alpha 7)
- ITSN1 (intersectin 1)
- KAT8 (lysine acetyltransferase 8)
- KCND3 (potassium voltage-gated channel subfamily D member 3)
- KIF22 (kinesin family member 22)
- KIF2C (kinesin family member 2C)
- LOX (lysyl oxidase)
- MAP7D1 (MAP7 domain containing 1)
- MTMR1 (myotubularin related protein 1)
- MVB12B (multivesicular body subunit 12B)
- NPRL3 (NPR3 like, GATOR1 complex subunit)
- NR0B1 (nuclear receptor subfamily 0 group B member 1)
- NR0B2 (nuclear receptor subfamily 0 group B member 2)
- NSUN6 (NOP2/Sun RNA methyltransferase 6)
- OGFRL1 (opioid growth factor receptor like 1)
- PGGT1B (protein geranylgeranyltransferase type I subunit beta)
- PGRMC1 (progesterone receptor membrane component 1)
- PKLR (pyruvate kinase L/R)
- RERE (arginine-glutamic acid dipeptide repeats)
- RGS9 (regulator of G protein signaling 9)
- SEC61A2 (SEC61 translocon subunit alpha 2)
- SEC63 (SEC63 protein translocation regulator)
- SF1 (splicing factor 1)
- SKIC2 (SKI2 subunit of superkiller complex)
- SNTB2 (syntrophin beta 2)
- SYNE2 (spectrin repeat containing nuclear envelope protein 2)
- TADA3 (transcriptional adaptor 3)
- XIST (X inactive specific transcript)

Down-regulated or lower (43):
- PTK2 (protein tyrosine kinase 2)
- CD86 (CD86 molecule)
- ASPN (asporin)
- DMTF1 (cyclin D binding myb like transcription factor 1)
- BBX (BBX high mobility group box domain containing)
- PAK6 (p21 (RAC1) activated kinase 6)
- ANKRD36BP2 (ankyrin repeat domain 36B pseudogene 2)
- LMF2 (lipase maturation factor 2)
- ASCL1 (achaete-scute family bHLH transcription factor 1)
- CENPC (centromere protein C)
- SBSPON (somatomedin B and thrombospondin type 1 domain containing)
- ATG9A (autophagy related 9A)
- CREB3L1 (cAMP responsive element binding protein 3 like 1)
- CAPZA2 (capping actin protein of muscle Z-line subunit alpha 2)
- CD320 (CD320 molecule)
- EML3 (EMAP like 3)
- CYLD (CYLD lysine 63 deubiquitinase)
- CXCR1 (C-X-C motif chemokine receptor 1)
- TICAM1 (TIR domain containing adaptor molecule 1)
- IL21R (interleukin 21 receptor)
- BABAM2 (BRISC and BRCA1 A complex member 2)
- AP1M2 (adaptor related protein complex 1 subunit mu 2)
- IDH2 (isocitrate dehydrogenase (NADP(+)) 2)
- GYG2 (glycogenin 2)
- DR1 (down-regulator of transcription 1)
- IGFBP1 (insulin like growth factor binding protein 1)
- NKAPD1 (NKAP domain containing 1)
- KLHL21 (kelch like family member 21)
- ADH5 (alcohol dehydrogenase 5 (class III), chi polypeptide)
- ART3 (ADP-ribosyltransferase 3 (inactive))
- GDI2 (GDP dissociation inhibitor 2)
- SCP2 (sterol carrier protein 2)
- MMP2 (matrix metallopeptidase 2)
- EED (embryonic ectoderm development)
- ASCC3 (activating signal cointegrator 1 complex subunit 3)
- CREBBP (CREB binding lysine acetyltransferase)
- BLOC1S1 (biogenesis of lysosomal organelles complex 1 subunit 1)
- NUBP2 (NUBP iron-sulfur cluster assembly factor 2, cytosolic)
- AAGAB (alpha and gamma adaptin binding protein)
- CNIH1 (cornichon family member 1)
- EVA1B (eva-1 homolog B)
- ING1 (inhibitor of growth family member 1)
- BAD (BCL2 associated agonist of cell death)

Set: CPC006 HEC108 6H-azd8055-10.0
